CPC012 ASC 24H-BRD-K02223034-10.0
Homo sapiens, Enrichr library LINCS L1000 Chem Pert

Set type: genes differentially expressed after treatment with a drug or compound
Resource: https://clue.io/

Up-regulated or higher (32):
ABCC3, AKIRIN2-AS1, AKR1A1, ATP6V0C, BNC2, BTBD7, CAND1, CASKIN2, CLPP, CNDP2, COL19A1, CRB1, DNAI2, DNAJB2, DTNA, ERC2, EVA1B, GNL3L, HAVCR1, ITGA2, NFIB, NFKBIA, NUDT21, PLSCR2, PLSCR4,
PRPF18, RASA1, SLC29A1, ZKSCAN5, ZNF10, ZNF862, ZNF91

Down-regulated or lower (46):
- ADAMTS8 (ADAM metallopeptidase with thrombospondin type 1 motif 8)
- PAK4 (p21 (RAC1) activated kinase 4)
- CMPK1 (cytidine/uridine monophosphate kinase 1)
- MELK (maternal embryonic leucine zipper kinase)
- GNA11 (G protein subunit alpha 11)
- POLE2 (DNA polymerase epsilon 2, accessory subunit)
- EDEM1 (ER degradation enhancing alpha-mannosidase like protein 1)
- ATP6V0E1 (ATPase H+ transporting V0 subunit e1)
- DTX3 (deltex E3 ubiquitin ligase 3)
- DHRS2 (dehydrogenase/reductase 2)
- ENPP1 (ectonucleotide pyrophosphatase/phosphodiesterase 1)
- DLEC1 (DLEC1 cilia and flagella associated protein)
- CASP1 (caspase 1)
- CPNE3 (copine 3)
- DYRK1B (dual specificity tyrosine phosphorylation regulated kinase 1B)
- FBXO9 (F-box protein 9)
- RIGI (RNA sensor RIG-I)
- ASB4 (ankyrin repeat and SOCS box containing 4)
- BLVRA (biliverdin reductase A)
- IL6ST (interleukin 6 cytokine family signal transducer)
- DGCR6L (DiGeorge syndrome critical region gene 6 like)
- PLXND1 (plexin D1)
- RAI14 (retinoic acid induced 14)
- NOTCH1 (notch receptor 1)
- DOCK6 (dedicator of cytokinesis 6)
- CXCR1 (C-X-C motif chemokine receptor 1)
- ZNF329 (zinc finger protein 329)
- BSPRY (B-box and SPRY domain containing)
- METRN (meteorin, glial cell differentiation regulator)
- ERAP1 (endoplasmic reticulum aminopeptidase 1)
- EML3 (EMAP like 3)
- DCPS (decapping enzyme, scavenger)
- CPNE6 (copine 6)
- DPT (dermatopontin)
- CLEC7A (C-type lectin domain containing 7A)
- DBR1 (debranching RNA lariats 1)
- CYB5B (cytochrome b5 type B)
- BBIP1 (BBSome interacting protein 1)
- IFI44L (interferon induced protein 44 like)
- PNLIPRP1 (pancreatic lipase related protein 1)
- DSCR4 (Down syndrome critical region 4)
- WDR83OS (WD repeat domain 83 opposite strand)
- EIF5A (eukaryotic translation initiation factor 5A)
- NFE2L2 (NFE2 like bZIP transcription factor 2)
- CENPM (centromere protein M)
- DPYSL4 (dihydropyrimidinase like 4)
